# Trim24 Conjugation Ineffectual Vhl GSE100572 1

Organism: Homo sapiens
Source: Enrichr library RNAseq Automatic GEO Signatures Human
Set type: genes differentially expressed between conditions of a GEO RNA-seq study

Up-regulated or higher (250):
ABCA9, AC141586.5, ACLY, ACP3, ADAM32, AFDN, AGAP5, AGAP9, AKAP9, ALDH1A3, ALMS1, AMER1, ANKRD12, ANKRD18DP, AP1S3, APC, ARGLU1, ARHGAP21, ARHGAP32, ARHGAP33, ARID4A, ARID4B, ARL4C, ARRDC3, BAZ2B,
BDP1, BMS1P2, BOD1L1, BPTF, BRD2, C1QTNF3, CA2, CCDC121, CCDC125, CCDC144BP, CCDC18, CCDC66, CCDC88A, CCT6A3P, CENPE, CEP104, CEP152, CEP95, CFAP54, CGAS, CH17-5A7.1, CHD2, CICP27, CLCN6, CLIP1,
CLK2, CNTRL, COA7, CPAP, CRIM1, DDN, DFFA, DNAL1, DNM1P46, DOC2A, DRC2, DRC3, DRC9, DST, DZIP1, E2F8, EEA1, EIF2AK2, EP400P1, ERCC5, ERICH1, ERV3-1, ESCO1, FADS1, FADS2,
FAM106A, FAM228B, FBXO39, FOXK2, FSIP2, GABPB2, GAS2L3, GATM, GCC2, GLO1, GOLGA1, GOLGA4, GOLGA8A, GOLIM4, HABP4, HK2P1, HOXA3, HOXA4, HUNK, IKZF3, IL21R, INSIG1, KCNJ15, KCNQ3, KIAA1328,
KIF15, KLRD1, KMT2E, KMT5A, KNOP1, KPNB1, LA16C-306E5.2, LBHD1, LDLR, LINC03040, LONRF1, LPIN1, LRIG2, LRP8, LRRC37A4P, LSS, LYRM7, MAP1B, MAT2A, MDM4, ME1, METTL16, METTL2B, MINAR1, MKI67,
MMAB, MPHOSPH10, MPHOSPH8, MREG, MRNIP, MRPS31P4, MS4A14, MTHFR, MVD, MVK, MYBL1, MYC, MYO5A, NAIP, NAV3, NBPF12, NBPF26, NBPF4, NCR3LG1, NFX1, NHSL1, NIN, NMNAT1, NOLC1, NOM1,
NPIPB3, NRP1, NSUN5P1, NUCLEOLIN, NUTM2D, PARGP1, PARP15, PCYT2, PDP2, PEAK1, PIK3C2B, PINX1, POLH, PPARD, PPP1R13B, PRAG1, PRRC2C, PTPN13, PYM1, QPCTL, R3HDM2, RAB2B, RBBP6, RBM28, RBM43,
RDH11, RESF1, REV3L, RGS2, ROCK2, RP11-134E15.2, RP11-231C14.4, RP5-862P8.2, RPL7L1, RTF1, SCAI, SCD, SECISBP2, SH2D4A, SLC29A2, SLC41A1, SLC7A11, SMG1P1, SMG1P2, SP100, SPIRE1, SPRYD7, STAG3L2, STAG3L3, STEEP1,
STK33, SUGP2, SURF6, SUZ12P1, SYNE2, TADA2A, TAF8, TBC1D32, TBC1D4, TCF20, TEX9, TICRR, TMEM181, TMEM45A, TNFRSF19, TNFRSF21, TOGARAM2, TPM2, TPR, TRIM66, TRIP11, TUBA1A, TULP3, TULP4, UBAP1L,
UPF2, VHL, XPNPEP3, XRCC2, YEATS2, ZBTB40, ZCWPW1, ZGRF1, ZNF107, ZNF117, ZNF121, ZNF234, ZNF343, ZNF37A, ZNF37BP, ZNF397, ZNF485, ZNF532, ZNF556, ZNF674, ZNF763, ZNF785, ZNF789, ZNF816, ZNRF3

Down-regulated or lower (250):
ANAPC11 TMBIM6 TTC38 CHI3L1 EEIG2 RNF5 SMAD3 MYBPH PGK1 TMBIM1 CD44 SNN TM6SF1 IL6R ANTXR2 VAT1 BIK ECM1 NLRP3 RBM4 ESYT1 ELF4 DCTD MXRA7 CXCR4
RPSA BRF2 CLPTM1L RNF114 CCNDBP1 SLC25A5 BPI ST8SIA4 NPM1P27 NINJ2 PTTG1IP IFI30 LDLRAD3 RNF145 CDC42SE1 RHOA NAPSB GAPDHP72 RP11-570G20.1 TMEM106C AC018463.5 TRPC4AP NRIP3 CTSC LITAF
TXNIP CHST11 COL4A2 PTAFR TM9SF2 RAC2 MYADM LILRA2 DIAPH1 RPL12 CHST2 SMYD3 TCF19 BMP8B LY9 BCAP31 DHRS9 IL31RA CCNA1 LAT2 PLEKHA2 ETV5 SMAGP RFLNB AC093616.4
CH17-12M21.1 RP11-432B6.3 DHRS3 HOXA10 SOCS2 PTPN9 ISCA2 IL3RA RTCB ATP5F1A LRRC8C SLC25A3 MSN LRRC25 EIF3F CES1 ACTG1 RPS6KA1 METTL23 NAGA C16orf54 LTK TM7SF3 NFE2 STING1
MAPKAPK2 FAM135B ATP5MC3 FUT4 RASA4B EFTUD2 DLX3 SLC35G2 SEZ6L GPA33 C19orf38 EIF2B2 WT1 SMDT1 MAP3K8 ATG7 PLEK OAZ2 PMCH PLP2 RPS28P7 SAMM50 TAP1 RAC1 ACSL5
CERT1 CD53 RNASEK TLR2 UBA7 ACTB ATP2B4 PAK1 SDC4 ROS1 IL1RN PECAM1 B4GALT5 VANGL1 NFAM1 ZDHHC3 MEI1 TBPL2 EEF1A1 CLIC1 LAMP5 CERS2 PHF13 PTDSS1 ABHD2
WSB2 DUSP6 S100A13 GANAB STT3A CD68 RPS4X GPS2P1 DSC2 ARPC4 ANXA4 CTDSP2 LGALS1 LPCAT1 ACSL1 ALDH2 CACNA2D4 VTI1B MAPKAPK3 B3GNT5 GLA SUCNR1 NDUFB2 PTPN3 TES
EIF3L RCSD1 PRR5L RP11-681N23.1 CERK YIPF1 WDR83OS GYG1 HSD17B11 LASP1 SNX17 RP11-872D17.8 KDM5B AC243587.1 MT2A CARD6 WDR25 PDSS2 RNPEP TNFSF13 RASSF2 TBC1D1 UBASH3B CD93 MAD2L1BP
SMIM3 TIMP2 SEL1L3 HIKESHI CDC42EP4 MSRB1 PCBP2 TLR6 TMEM37 SQOR CTSG TNF BTG1 FCGR1A NUAK1 PPIAP9 ATP5F1B RPS18 CD36 LST1 RP11-256K7.1 RNF41 HDAC3 S1PR3 CFL1
NUTM2A HMGN2P5 CD244 KRT18 TIMP1 PELI2 OAZ1 ATP1A1 SPTLC2 XBP1 RHOC PLB1 LAPTM5 ECHS1 ERGIC3 TEC NECAP2 TGM5 SRGN FOCAD CD38 DCAF12 PIM1 OAZ3 TMEM35B

Study: GSE100572
